# Genes Down-Regulated In Expression In Cortex Of 7 Mon BACHD-deltaN17 HD Mice GSE64386

Organism: Mus musculus
Source: Enrichr library HDSigDB Mouse 2021
Set type: gene signatures collected for Huntington's disease research
Resource: https://www.hdinhd.org/

Genes (174):
Acta1, Acvr1c, Adam23, Adora1, Aifm3, Alox12b, Ap1s1, Arhgef25, Arl2bp, Arpp21, Asic1, Atp1a2, Atp2b2, Baalc, Bdnf, Brinp1, Cadm3, Camk2a, Camkk2, Cartpt, Cavin3, Cbr3, Cckbr, Ccng1, Cdh12,
Cdk5rap3, Cenpa, Chrm3, Clec11a, Clk3, Coro1a, Cplx2, Crhbp, Csnk1g2, Cxcl14, Dbp, Dclk1, Ddit4l, Dgkz, Dmkn, Dok3, Drd4, Dynlrb2, Ebna1bp2, Ecel1, Entpd2, Epop, Epor, Erf, Eva1a,
Evc2, Faim2, Fjx1, Fst, Fxyd5, Gabrd, Ganc, Gdpd5, Glt8d2, Gnb1l, Gpcpd1, Gpr153, Gpr83, Gucy1a1, Hapln4, Hhatl, Hkdc1, Hsd11b1, Ier5l, Inf2, Inhba, Inka2, Kcnh1, Kcnh5, Kcnip3,
Kcnj9, Kcnk13, Kcnq5, Lcat, Ldhd, Lgi4, Lingo1, Lingo2, Lynx1, Mapk12, Mapk4, Mapk6, Mfge8, Mslnl, Msmo1, Mtpn, Mxra7, Mylk3, Nbl1, Net1, Neu2, Ngef, Nos1ap, Nptx2, Npy,
Npy5r, Nr1d1, Nrep, Nrgn, Nrn1, Nupr1, Olfm1, Otof, Otop2, Ovgp1, Pacsin1, Pak5, Paqr7, Pdp1, Pdyn, Pitpna, Pitpnm2, Plekha2, Plekha4, Plxdc1, Pop5, Ppme1, Ppp1r1a, Ppp1r1b, Ppp1r3c,
Ppp1r9a, Pradc1, Prrt3, Rasl10a, Rasl11b, Reln, Rgs4, Rgs7, Rhobtb2, Scn4b, Scube1, Sdf4, Sema4a, Sema7a, Sertm1, Sipa1l1, Slc1a2, Slc23a3, Smad3, Sorbs2, Sorcs3, Sptb, Srpk1, Stac2, Stard4,
Stard8, Strip2, Sytl1, Tbc1d2, Tcap, Tenm4, Tfrc, Tlcd1, Tmem121b, Tmem132d, Tmem25, Tmtc4, Tnfrsf4, Tnnc1, Tsnax, Ttyh1, Tubb2b, Tyro3, Vamp1, Vsnl1, Wfs1, Zbtb18, Zfpm1, Zmynd8

Study: GSE64386
